Organism: Homo sapiens
Source: Enrichr library LINCS L1000 Chem Pert Consensus Sigs
Set type: genes differentially expressed after treatment with a drug or compound
Resource: https://maayanlab.cloud/sigcom-lincs/#/Download

Up-regulated or higher (243):
CPVL, P3H2, FTH1, FGFR3, HEG1, HMGB2, TGM2, HPCAL1, SPRY1, VANGL1, STOM, VSIG4, HSPB8, FLNA, MYH10, MYH11, CRKL, SLC1A3, TLK2, CDK2AP1, GALNT7, LPP, NXN, KRT13, KIF14,
CNDP2, EFEMP1, MCUB, SGMS1, EDEM3, TNFSF10, SLC2A3, SOX11, SFRP1, PIK3CA, TIMM17A, SEC14L1, SHB, AQP4, KCNN3, CLDN8, PLPP1, TBC1D9, MYBPC1, PLCB1, MEIS1, TNC, MPZL2, PITPNC1, KDM5D,
KCNN4, ALDH3A2, SPOCK1, OLFM1, NACC2, TENT5C, CHI3L2, SNX10, CPM, PDK3, DST, PPP4R3A, ZBTB18, HHEX, ANTXR1, LOX, LGR5, FABP4, SUV39H1, ABHD17B, ADH1B, ARMCX6, CREB1, SMNDC1, TUBB6,
CENPE, RBPMS, TOR1A, ARHGEF3, CADPS2, EMX2, TXNIP, ITPR1, ADGRF5, PEG3, SUMO3, PODXL, ACTG2, CCDC92, SLN, PDE2A, RGCC, CTSH, DSC2, MYL2, NEK2, TTN, EIF4G1, FGF13, DMD,
SINHCAF, TRIB2, DPYSL2, HACD1, LRIG1, APLP2, BCAT1, RRAS2, VSNL1, PUF60, PDLIM3, CD36, NAMPT, GNA14, BCL11A, DES, CD55, KRT7, GLUL, GPATCH8, LIMCH1, FRAT2, SLC15A2, CCNB2, PEG10,
BASP1, IGFBP4, WEE1, CELSR1, SLCO2A1, SDC2, DLK1, P2RX5, TFEC, HBD, LTF, DPYSL3, HEBP1, FLOT1, MAN2A1, GREB1, CALR, LMO3, TES, EIF1AY, CLEC2B, ASPM, DERL1, ATP2A2, ADARB1,
TMEM158, GNS, CLU, PBX1, TFRC, FBXO11, LITAF, CRK, S100A9, NUP85, SCEL, CDKN2AIP, UTRN, ADM, ENPP2, PRC1, C2CD5, IARS2, TPM3, GPR37, GAS1, PPL, ICAM1, DRAM1, ATAD2,
TGFB1I1, FEN1, SYT1, CYB5A, HIPK1, PHACTR2, MAP7, CD1E, COQ8A, TNFRSF21, PDE8B, SLC38A2, MPPED2, PACSIN3, PIEZO1, CLIC4, CLCN3, HOPX, COLEC12, OSMR, SMARCA1, ABHD4, DIPK1A, HNMT, ZNF281,
DDX3Y, CENPF, PITX1, PPM1D, CAP2, NHERF1, TACC1, UBXN7, PMP22, TMEM131L, USP7, FBP1, AMIGO2, KIF20A, CA11, ARL6IP1, PHIP, SFTPD, MFAP5, APOA2, CTSZ, HSD17B6, SOCS2, CDKN2C, STON1,
RPS6KA5, LY86, MYBPC2, CD99, CDC42EP4, PHLDA2, ITPKB, PGC, COBL, AQP3, MYH2, LDB2, MTERF3, ANOS1, RAP2B, GCLC, MEF2C, RSRC2

Down-regulated or lower (248):
ACAT2, TCL1A, KRT2, NCAM1, FXYD2, FXYD3, PARP2, CACNA2D2, ANXA1, RHOB, KRT17, PRSS3, SMARCD3, FGA, HTATSF1, ADIRF, CEACAM7, JCHAIN, CRISPLD2, COL2A1, IFIT1, FBXO2, QDPR, MT1F, EPHB2,
AKTIP, BLNK, ITIH5, HIGD1A, KLK5, LAMC2, MNAT1, TAP1, ATP9A, ADD3, PF4, CTDSPL, IL32, GPNMB, CDKN1A, EIF4EBP1, POF1B, IFI6, CXCL14, MMP7, MT1E, KRT20, FKBP9, MT2A, LGALS3BP,
SORBS3, FXYD5, S100A13, OASL, PLBD1, GOLM1, ACD, PRKACB, CYP4B1, EDN1, ATP5MC2, COL14A1, ZNF423, MUC5AC, MT1HL1, KRT1, CTSK, KRT5, MT1X, HAL, FLG, CFB, CXCL8, PTGER2, REG1A,
CHAC1, ASNS, CCND2, SLC17A9, HSD11B2, HGD, CCL20, PPA1, GATM, IKZF1, MUC2, COL16A1, TMEM147, PGF, HAT1, SNAI2, EIF3K, MT1H, CCL5, LGALS4, PBLD, CDC45, EGR3, TXNDC9, HSPA6,
DNAJC12, GPX2, STK10, COL6A1, RCN3, FLRT3, KLK1, PCOLCE, ZBTB20, NBEAL2, WDTC1, PCDH9, ECM1, NLRP2, OGDHL, ANAPC13, PRRX2, AAMDC, WFDC2, KRT10, DFFA, SH3BGRL3, SERPINA5, AKR1C2, CLCA1,
AGTR1, UGT2B15, LSM5, CLTB, RPS27L, ABCA8, BIRC2, ALDH1A3, SEMA3C, ATF3, POLR2I, NR4A1, FA2H, MRE11, TMEM45A, CPB1, SDF2L1, IFITM1, IFI27, LYPD1, IL7R, DSG1, XPNPEP1, PDZK1IP1, JUP,
CEP57, SCG5, NSG1, BIRC3, SYBU, ISG15, CA2, MAGED2, IFI44, DHRS2, ANXA4, TM4SF4, PPIP5K2, PCK1, S100P, MRPS31, INHBA, CCL4, EBNA1BP2, LAMA2, CYP3A5, HLA-DPA1, TCN1, FAR2, PI3,
LYPLA1, QPCT, SLC3A1, AOC1, ADGRG2, ATP5F1D, ISLR, ACOT7, CFH, VDR, WIPF1, MEOX2, SRPX2, MDK, ATP10B, GGH, SPINK1, DSC1, HLA-DPB1, IFI30, BZW2, MAN1C1, MINK1, RRBP1, GAS2,
G3BP1, LCN2, HOXB7, HMG20B, ITGA10, COL1A2, TNFRSF25, PTN, GPM6B, TFPI2, KRT23, LRRN3, KRT14, SNX7, EPHA3, DHRS7, LY75, SST, CXCL13, TBCB, APOD, FGFR1, NIT2, ACAT1, PJA1,
BMP2, KDM5C, DEFB1, MUC13, G0S2, FGL1, AKR1C1, CHGB, HAPLN1, IL17RB, COMP, LTB, ADH1C, MT1G, SFN, P3H4, MIA, FEZ1, AQP9, SPR, AP3S1, CHP1, TSPAN8

Set: Cephalexin
